# Shahrm

Organism: Homo sapiens
Source: Enrichr library LINCS L1000 Chem Pert Consensus Sigs
Set type: genes differentially expressed after treatment with a drug or compound
Resource: https://maayanlab.cloud/sigcom-lincs/#/Download

Up-regulated or higher (245):
HDDC2, LGALS1, MET, ADAMTS5, MACROD1, TGFB1, KLF11, SASH1, ENPP2, CXCL14, CEP55, FABP4, TUBGCP3, COX15, PHGDH, PROM1, ELF5, TRIB3, PLEKHA5, GTSE1, HERC5, MN1, PDGFD, TOMM34, CUTC,
ASNS, SIK1, FGFR1, KIF14, KRAS, EGR1, CEBPA, TOR1A, CPE, NEMP1, PDE2A, MDK, EVA1B, BHLHE41, RTN2, RGS5, AHI1, FANCG, RAPGEF5, GJA1, COL6A2, EIF4EBP1, RAB29, SLC2A10, DNA2,
EMX2, ANGPTL2, SLC7A5, SCUBE2, LPAR1, SLC25A6, RNASEH2A, COLEC12, RPS4Y1, PTGIS, ST6GALNAC2, AQP1, IFRD2, CD34, MCM5, SLC1A5, THBS4, SH2B3, JADE2, KANK1, RPS6KA2, MYBPC1, SH3YL1, G0S2, NTRK2,
SRM, NES, ENPP1, TSPAN7, DNAJA3, ASPM, TNNI1, CHEK2, SPRY1, PCMTD2, ARHGEF10, MAPKAPK2, PTPN3, PSAT1, FOXN3, GRB10, PDLIM3, EGR2, COL3A1, CCNF, IDH2, HSD17B2, MSX1, SPARCL1, PAN2,
HAPLN1, ETV5, DTL, LOX, UQCRC1, INTS13, ACADVL, LRRC17, LMO2, SYNJ2, RAD23A, KLHL21, IGF1, CALR, VAMP2, CD93, DUSP5, SLC39A14, TNFAIP6, VEGFA, IMPDH2, CXCL12, SHMT2, ANO1, TEX30,
PDGFRL, POSTN, CA2, SLC12A7, ZEB1, ACTA2, ST6GALNAC4, CIT, AMDHD2, PLK1, DUSP6, MMP13, MB, PRAF2, WIF1, TRMT11, HSPA13, RRP9, DCLK1, XPO7, SPRY2, SDC1, HOMER1, SCGB2A1, CDC45,
PCK2, LY6E, CNPY2, TDP1, PPP2R3B, KLHL41, TPM2, CFH, PYCR1, NDC80, CAMK2N1, YES1, PRPF4, FZD10, RUNX1, SEMA5A, COL6A3, PDE4B, CX3CL1, JAM3, DEPP1, GPSM2, OXTR, APOLD1, HELLS,
PTN, NR3C1, COL1A2, ASS1, E2F8, ARMCX2, ACTG2, SLIT2, SCGB2A2, RRAGD, HOXC10, LDB2, PTPRE, ADO, RCAN1, TMEM268, CHI3L1, CALML5, DUSP2, ECI2, SPRY4, DPYSL3, ACVR1, CHAC1, PDP1,
SLC7A11, SPOCK1, ACTA1, HMGA2, BOLA1, HOPX, PTP4A3, CD44, SLC38A1, CSNK1E, SLF2, IRS1, ERG, TRIB1, MMP2, TNNI2, PCSK1N, TMEM38B, SCGB1D2, PLP2, ATF4, DVL1, AKR7A2, MEF2C, PDE4DIP,
HAUS4, SLC29A1, MMRN1, RBM38, VPS72, NT5E, DBP, HEXA, OGFOD3, SYNM, PDLIM5, OBSL1, EPYC, EGR3, CRABP2, TNNT1, CDT1, VCAM1, YTHDF1, RBBP8

Down-regulated or lower (248):
CTSE, ATP10B, DMBT1, OSBPL10, SCYL2, NR2F2, GZMK, BCL3, SLC2A6, SCEL, PLEK2, RAB32, SERPINB1, KRT81, KRT18, PON2, PECR, DUSP14, KRT20, CD19, YME1L1, ALDOC, DNAJC6, HSD17B12, P2RY13,
S100A9, SLC7A7, AAMDC, ELOVL2, HSPA1A, CLDN1, LTF, SCGB1A1, LSS, KLK10, HMOX1, F3, TATDN2, RRAS, GCH1, NELL2, CXCL10, ANXA3, HMGCS1, PCDH9, TPM1, SLCO1B3, KRT6A, CSTA, KRT10,
RIPOR2, PTPRO, ISL1, WFDC1, CEMIP2, MAF, CTSC, BCL2A1, PRKCA, IL7R, CCL20, CPA3, SCD5, SPRR1B, TNFSF10, TACSTD2, MUC13, FSTL3, PLOD2, TSPAN8, KLK11, IL1RN, SCD, CLEC7A, S100P,
ABCG2, SLC44A4, UBE2E1, TM4SF1, PDLIM1, PLEK, NCF2, TCN1, LZTS3, OPTN, HSPH1, PRKAR2B, LIPA, CEACAM7, KRT19, AGR2, SNX11, NLRP2, TSPAN13, NAMPT, NSG1, CNOT4, NOX1, KYNU, CHCHD7,
EIF4G1, ASCL1, LYN, P2RX5, CDH1, HACD1, PLCB4, CYP51A1, HSPB8, SPINK4, RAB6B, DHCR7, TMEM35A, CLNS1A, MARCO, KLF5, FAM171A1, LTBP1, VNN2, LRRFIP1, PCP4, RELB, OLFM4, MS4A1, RIMS3,
CCDC88A, ARHGAP15, S100B, LCN2, SLC12A2, ARPC2, CD83, BIRC3, TFRC, TAX1BP3, CXCL13, SAMD4A, CXADR, STMN2, HSPA6, SPINT2, CEACAM6, C3AR1, LPAR6, WWC1, RIOK3, BNIP3L, IL32, OPN3, SERPINB7,
RAB11FIP1, VAMP8, NEBL, STAT1, FCGBP, WFDC2, MMP12, CDC42SE1, EHD1, ALDH1A1, CIAPIN1, MFSD1, TRIM16, SQLE, ITGAM, DNAJB6, TENM4, DNAJB1, ROBO1, TOX3, SLPI, TRIM22, HPGD, SLC25A14, GPX2,
MSMO1, AQP9, SC5D, PDGFC, ADAMDEC1, MYO1B, BPIFA1, CDC42, ADRB2, SPON1, ELAVL4, FLRT3, LBH, GNAS, MARCKS, TGFBI, SLC39A8, DUSP3, IKBKE, CEACAM5, CYP4B1, C7, VCL, GCNT3, PEG10,
CDH17, KRT8, CCL18, FPR1, IL18, ABAT, DHCR24, RARRES1, CDH19, TESC, ME1, UPK1B, CXCL1, PCNA, KRT7, AOPEP, CXCL8, COBL, TGM2, GPRC5A, GPA33, MAMLD1, LYZ, LXN, TGFBR2,
CPA4, PLK2, PI3, CFB, TREM1, SELENOP, IL6ST, LSM1, AP1S1, IDI1, JAG1, HNRNPH1, TNFAIP3, CKS2, TUBB2A, S100A10, CHP1, MAL, LGALS3BP, PLAC8, ITGAE, COL4A5, USP15
